Organism: Homo sapiens
Source: Harmonizome dataset NIBR DRUG-seq U2OS MoA Box Gene Expression Profiles
Set type: drug perturbation
Association: gene-drug perturbation associations by differential expression of gene following drug perturbation
Measurement: gene expression by RNA-seq

Increased expression (300):
RPL13A, RPL28, MT2A, RPS18, RPS9, VIM, MRPL13, RPL18, RPS5, TIMP1, RACK1, RPL36, RPS19, RPL15, C19orf33, MT1E, RPL7A, RPL18A, RPL3, RPS11, RPL19, SERF2, RPL10A, IL18, NNMT,
TAGLN, RPS10, ITM2C, CCN2, PMEPA1, EEF1D, RPLP1, FAU, ATP5MC2, UBALD2, RPS2, RPL41, RPS15, RPL37, CST3, NOP53, SERPINE1, RPL29, RPL38, GRN, IMPDH2, RPLP2, RPS28, NPC2, C12orf57,
ITGB5, MZT2B, KISS1, ZNF581, UBA52, RPL8, SELENOM, ETHE1, RRAS, UBXN1, KRT17, TMEM256, RPL12, LGALS1, GPX4, BLOC1S1, MZT2A, CTSB, SLC25A6, S100A6, GRINA, ACTG1, CAV1, NENF, RPL32,
APEX1, RPS13, RPL35, VPS28, CD63, RSL24D1, EIF3K, DNPH1, RPL27A, ALKBH7, MDK, COX6B1, UBC, RPS3, RPS27, RPL23, SLC25A37, RPS8, COL4A2, RPL35A, CLPTM1L, KRT18, RPP25L, TSTD1, ABTB1,
TPT1, UXT, CATSPER1, RPL14, MAF1, RNASEK, RPL4, POLR1D, IFITM3, TP53I3, CSNK2B, MAGED2, TMEM134, CYP4F2, RPS16, TMSB10, COX5B, PFDN5, MGST3, ETV4, TXNRD2, TMEM258, ERGIC3, NME1-NME2, ITGA3,
WDR45, IFI27L2, C6orf15, NME3, SSR4, LY6E, EIF3D, C5orf46, DDTL, MPG, SQSTM1, GAS6, GABARAP, MCRIP1, MXD4, CLEC11A, NBEAL1, HMGA1, RBMS2, HDAC5, YIPF3, PPP1R35, PRAF2, RPL30, BEX2,
PSME1, NPDC1, OST4, TRAPPC6A, VSTM1, TMEM101, CD44, ATRAID, C11orf68, HCFC1R1, GLRX, HRNR, LRP10, EIF1, EXOSC5, CHCHD5, RPS25, SELENOH, FAAP20, ABHD14A-ACY1, ID1, MIMS2, C8orf82, HEXA, HLA-E,
RFTN1, POLD4, RPS4X, PGLS, RPSA, CIAO2B, SMIM29, SLC41A3, EVA1A, NSMCE1, SELENON, AURKAIP1, PASD1, KRT8, DLGAP4, AMIGO2, TRIOBP, CTDNEP1, TAF10, SPACA9, RNF5, TGFB1I1, CSKMT, EIF3L, PABPC1L,
RNASEH2A, MOSPD3, IFITM2, MT1H, RNF181, MFAP2, MAFK, ILK, CHURC1-FNTB, MFGE8, GSTP1, IER3, EEF1A1, WDR13, TPM2, SAT2, INHBA, RPS26, CCDC142, MEGF6, ACAP1, SLC12A5, POLM, GSTO1, MAFF,
PHC2, TCEA2, GPAA1, RPL9, RPLP0, TXNIP, LRRC8A, PABPC1, TNFRSF12A, MYCT1, SMAGP, IGFBP7, SCAND1, TMEM141, GIGYF1, LTBP3, IL32, RPS21, MRPL10, TRMT112, BLVRB, ZNF90, ACTR1B, PPP3CA, COMTD1,
KIFC3, CTDSP1, RFNG, THOC6, SFTPA2, TOM1, ARHGEF1, HLA-A, AEBP1, TMBIM6, NATD1, VAT1, SSR3, MAN2B1, PPP1R13L, CLTA, RXRB, IGF2R, FTL, NDUFAF3, EFEMP2, CBX7, RPL26, METTL27, CCNI,
RPL5, CD81, SLC29A1, KLC4, RPS6, ANKRD1, PPP1R15A, DDOST, RPL6, CHPF, BOK, RHOC, PRR11, GALNT9, PCBP2, MYC, MMP2, SHC1, TSLIG3C, FAHD2A, INPP5K, PMVK, APRT, PXDN, ZNF404

Decreased expression (342):
DDIT4, SCD, DHRS2, JPT1, TPI1, SDF2L1, PGK1, PHGDH, CENPM, TFDP1, MTHFD2, CHAC1, PDLIM1, PRDX1, RRM2, HNRNPAB, COTL1, HNRNPA2B1, BIRC5, KRT10, DEF8, TXNL4A, MTCH1, TUBB4B, UPP1,
FASN, FEN1, ITGAE, CCT7, ELAVL1, PSMD8, MCM3, POP7, CENPX, UQCC3, AP1M2, TOMM5, EIF4EBP1, ERG28, RAN, TMSB4X, TUBA1B, SRSF9, HSPA1A, RANBP1, MSMO1, NDUFAF8, MYL6, CRABP2, DNAJC5,
PGP, CSE1L, NUDT15, ENO1, ECHS1, REXO2, XRCC6, CDKN3, OAZ1, DHCR7, SUMO2, TFRC, PDZD2, MRPS7, RBM14-RBM4, RFK, CYCS, EBNA1BP2, MAB21L4, FDFT1, DNAJB1, SLC7A11, TUBG1, MAP1B, TRIM16,
MRPL20, TBCD, DCTPP1, MRFAP1, GSTM4, GPC1, EIF2S1, SLC1A5, FADS2, VPS72, RRP36, GLS2, PSMD2, THY1, DNAJA1, KCNJ3, ATOX1, DNAJC8, SIVA1, AURKA, BUD31, EDN2, CALB2, MRPS34, SRSF3,
EIF3I, MAP7D1, EIF4E2, LOC112694756, CDC6, MAPK1IP1L, EIF3B, PSAT1, SAV1, TMEM109, HACD3, PITPNA, VCP, LMBR1, MAGEA1, COA1, NME1, PFDN1, RAB5IF, EDARADD, XPO1, HNRNPD, AP2S1, PBK, CENPW,
MID1IP1, PLCXD1, TIMM8B, POLR3K, SRSF2, POLR2E, SEC13, CCT6A, RAB7B, MRPL30, TMED9, CCNE1, SLC31A1, HMGCS1, STEAP3, MKKS, RNF187, ATP1B3, LDHA, MELK, CCND3, NOLC1, MTHFD1, L2HGDH, PPIF,
UQCR10, PSMD3, HNRNPDL, ARPC1B, MYBL2, RXYLT1, TEDC2, CYB5B, CAPN2, GPT2, SSRP1, EIF5AL1, AFG3L2, DTYMK, TYMS, MCMBP, CNDP2, YBX1, ZWINT, RPN1, MAGEA12, ATP5MC1, PRPF19, KPNA2, SUB1,
SH3D19, DCUN1D5, USB1, TUBA3C, RBM3, MICOS10, SND1, FKBP9, NEFL, SOAT2, YWHAQ, TSEN15, DPH3, PSMG3, MVD, CDCA5, TACC3, CCDC167, DBI, DYNLL2, SNRPC, CCL26, TPM3, UQCRFS1, USP5,
SAFB, DNMT1, ERVK3-1, LGALSL, MPZL1, RAD51C, FTSJ3, KIF5B, RRP7A, SZRD1, LRR1, SRSF7, PGAM4, TIMP3, CKS1B, KRT75, SHMT2, CALM1, DDX1, TOMM40, JTB, GINS2, GNB1, PSMC3, CNN1,
KPNB1, SNRNP25, HES6, EFHD2, S100A10, MED10, ATP6V0C, TARDBP, YWHAH, AKR1B1, TK1, DAG1, KNOP1, CEBPG, KRT14, PSMB6, VPS53, ERCC8, CIAPIN1, ACSL3, PLK2, RAD23B, PCBP1, SLC39A14, ZXDB,
PRPF4, SEPHS1, S100A4, PRELID1, HSPE1, NEK6, SREBF1, DUS2, OTULIN, HAT1, EIF4G2, RARRES2, DPYSL3, NDUFB10, MRPL49, BIK, GNPDA1, ATAD3B, PLEKHA8, UMPS, S1PR3, USP39, MRPL58, GMNN, RANGAP1,
TUBB6, EIF6, KIF23, CMSS1, POMP, CXCL14, RMDN3, UBE2C, IRAK1, LRRC37B, POLR2C, FKBP4, INTS9, CENPN, ALDH9A1, CDC123, KIF3C, CKAP4, ESCO2, NUDC, SKA1, MRGBP, SHCBP1, ATP5F1E, PCMT1,
NES, ELAC2, FAM107B, PGF, DENR, FBXO42, YRDC, RAD51, MORF4L1, CBX1, MAGEA3, ESYT1, ARPC1A, ARL4C, RFC2, THOP1, RTCB, NDUFS1, LRRC59, SPATA2, NUDT16L1, ANP32B, TMEM37, TCF19, PSMD10,
CRYBG2, PDIA6, ALPP, PSPH, PHLDA2, NPPB, MAGEA4, ERGIC2, ATP5PF, BMS1, NOP56, TUBA4A, NDUFS6, SRFBP1, CRYAB, HMGB2, ANAPC11

Gene list: BA-84-TD72_1uM
Dose=1uM, Azd-8055, mTOR Complex 2 (mTORC2) Inhibitors;catalytic mTOR inhibitor;mTOR Complex 1 (mTORC1) Inhibitors targeting MTOR (Novartis, 25262965)
Link: https://pubchem.ncbi.nlm.nih.gov/compound/25262965
